# DETA NONOate 24890998 mouse GSE22087 sample 3210

Organism: Mus musculus
Source: Enrichr library Drug Perturbations from GEO
Set type: genes differentially expressed after treatment with a drug or compound
Resource: http://www.ncbi.nlm.nih.gov/geo/

Up-regulated or higher (600):
Gk2 Gm10392 Bmp10 Tas2r108 5830485P09Rik Rap1gapos Ddx60 Nanog Chrna2 Mab21l2 D2Ertd112e Ctsq 1700092E19Rik Spin4 Chat Fam81b H2-Q5 5830410O09RIK Krt20 1700109K24Rik Snca Slc2a9 Obox1 Cdh1 Plekhm1
Ccdc42os Hoxb9 1700009J07Rik Sry Hsd17b14 Bcl3 C80060 Dmrtc1c2 Sftpd Tmco4 Isx Ppara Gng8 Tnp2 GM16707 4930562C15Rik 4930480G23Rik Tex47 Irf6 Dpt Vmn1r14 Cryga Mup4 D8Ertd28e Dcaf8l
Ccr2 Aoc1l2 Arhgef33 Kcne1 5830458C19Rik Tescl Tas1r2 Rnf138rt1 Obox2 Gm10839 Mog Nron Gm11827 Dbx2 Chst3 Smco1 Vinac1 Stmnd1 Ano9 D15Ertd529e Klf4 A730041O05Rik Tnnt3 Tpbpa Papln
Clps Tyrp1 Kcnk16 Ldhc Slc6a20b 4930542C12Rik 5830453J16Rik Zim2 Serpine1 Slc22a30 Srgap1 Fbxo32 Anxa11os Gm13483 D9Ertd338e Patl1 Pdlim1 4930511A02Rik Krt76 Mto1 BC021614 Egr1 D7Ertd128e Adamts6 Il18rap
AI451250 D9Ertd596e 4930588G17Rik Il3 Vmn2r97 Hmox1 Srxn1 AU015741 Gm15850 Crybb2 Fam217a Adm G6pc1 Unc79 1700019A02Rik Ltf Moxd2 Fbxw18 Aadacl2fm1 D630013N20Rik Msgn1 Sall4 BC048546 A130078K24Rik Tfap2a
Grin2a Foxa2 1700023A20Rik Eda2r Cldn8 Mybpc1 4930555G07Rik Cct8l1 Usp9y Krt75 Glt6d1 Fbxl13 Mdn1 Ghrhr Ubqln5 Cdh5 C77438 C76554 Gadd45g Lmntd2 Angptl2 Chrne Prkag2os1 Ccno Zfp957
Nlrp5 Arl4d Adamts19 Vwce Nfil3 H1f6 Fam78a Slc5a9 Prl7a2 1700063H04Rik 9430099H24Rik Hoxd4 Adrb2 Adamts1 Tulp2 Ca13 D8Wsu26e Junb Lig3 Tbx4 Gm13112 Prps1l1 Hmx3 4833411I10Rik Adam26a
Cpa5 4933428L12Rik Tcim Egr4 1700001J04Rik Zfp750 E130112B07Rik H2AFB1 D10Bwg1070e Gm7582 Defb7 3110049I03Rik Chst13 Lrrc72 Tex56 Ddi1 Vmn1r172 Abhd2 Batf2 Prr32 Gje1 5730552O08Rik 4931402G19Rik Klk1b11 Hsd3b3
Wnk2 Fosb D7Ertd481e 1700011B04Rik Psg-ps1 C78344 Hspb8 Barhl1 Serpina1c 1700080N15Rik Itga1 Lrmda Zp3r Tmprss11g 2900001G08Rik Prss59 Ubqln3 LOC552911 Rps16 9530019H20Rik Btg2 C1s1 Tmem190 Vmn1r11 2610312I10Rik
AU015619 Cndp1 Gprc6a Gpr171 Mcpt2 Nckap5los Nr4a1 Rasgrp4 Rel Trgv4 Ccl22 Fosl1 9630013D21Rik Oas1e Otx2 9530018H14Rik Pygm Fnbp1 Ccr10 C8g Samt2b Fosl2 AU015558 Klf14 Gm13043
Sptssb Ier2 Tagln Sucnr1 AU015536 Gm20555 Dapk2 9130401L11Rik A930006A01Rik Galr1 Ifna11 Gm6600 Ptgir Tspan10 2210406H18Rik Ambp Guca2a 2310030G06Rik Rnf151 Muc15 Vil1 Arc Rbm27 P2ry10b Ceacam14
AI481207 D1Ertd228e Gadd45b Clec4a2 Pramel27 4930524B15Rik Vtcn1 Or52z1 Gm829 5430414B19Rik Nectin4 E330017L17Rik Prdm6 Cyp3a25 Icam4 Pde3a Lrrk1 Rfpl4b Gm20319 Oog1 Cpa4 4930431C11Rik 3110067C02Rik 4921519G19Rik Bdnf
4930510E17Rik 4933407G14Rik Rfx4 A930026B05Rik 4931407J08Rik Egr2 Defb9 Cd209b 4930570E03Rik Gm11545 Slc2a1 Mest Defa15 Klk5 Slc5a1 Milr1 Ms4a4b Glipr1l1 Vmn1r25 Fos Plag1 Lcn11 Egfr Krt27 Gm5082
4933427J07Rik Tnfaip6 LOC100504796 Crh 1700101I19Rik 9030607L02Rik 4933439N06Rik Eif2ak3 Slc7a11 Smoc2 Prob1 Cyp3a44 4933409L14Rik Leap2 C030041B07Rik Slc1a7 Kcna7 Gja10 Kif18a 1700120E14Rik Lrp5 Ca14 Cplx3 Esm1 AA763515
Pde11a 1700091H14Rik Or13c7b Svopl 2610027F03Rik Fas Nup210l Gm10923 C76662 Ccn1 4933421D24Rik Osgin1 Gm3924 Zp3 Ets1 BC053393 Gpr160 Hcar2 Tnfrsf10b Emd Hsd17b13 AU042410 4930556N13Rik Lce1b Rbpjl
Slc18a3 Scgb3a2 Fbxw10 4930455H04Rik Trib3 Slc35d2 Magea6 Mup3 4930500F04Rik C430042M11Rik Pramel5 LOC102640985 Sdr16c5 A530030E21Rik Acvr2b GM19310 Eif4a3 Klra2 4933414I15Rik LOC243676 Krtap13-1 Krtap9-3 Medag Slc39a8 Krtap4-13
Tbc1d22bos Alx4 Adgre4 1700027J07Rik Ppfibp2 Gpihbp1 Kcnj2 Il9 Trpm1 Olig3 6330576A10Rik 4933426K07Rik Ch25h Arid5a C80278 Gpr143 Gm5219 Mcam Ly75 4930572G02Rik Prss41 AU021977 Nr4a3 Raet1a C530030P08Rik
D2Ertd295e Cd80 4933412E24Rik C78878 Fpr1 AU022882 Cxcl10 4932435O22Rik Klhl4 1500005C15Rik Tnf Npr1 Serpina5 Cd226 Ankrd61 Hsfy2 Mr1 9530020O07Rik Zfp456 Pirb AI606473 Il13 Fzd5 2700005E23Rik AI194348
H1f4 Nr4a2 C030008P14Rik 5730420D15Rik Gdf15 C76434 Trib2 9530036M11Rik 9230109A22Rik Tgif1 Lce3f C130090I23Rik Ifng Sirpb1a 4932702M13Rik Mmp13 Edar Vdr Atf3 Zfp819 Zfp988 Tnfrsf12a C79206 4930447F04Rik D16Ertd778e
Calcr 1700007E05Rik Homer1 D030055H07Rik Ank2 Maff Capstert Defb5 Satl1 Or4c3 Cyp4a12a Best1 4930519N06Rik AU022697 Cd86 Tpo Hoxc8 Evx1 AI607873 Lrrc69 Slx1b D2Ertd210e Or5d18 Clca2 Gpr146
Cabp7 H2bl1 Adgb Krt33b G6pc2 Tmem52b Chaserr Upf2 1700067P10Rik C030013D06Rik Fam186a T Ddit3 Jun Svs6 Fscn2 Brd10 C030005K15Rik Cyp11b2 M1ap Myf5 AA407331 Ddit4l Klk4 Setx
5830440H09Rik LOC100505009 BC089491 Ddost C79743 Fcer1a Ces1c LOC102634034 Gm12359 Tex55 Meikin Gcgr 1700034H15Rik 8430434A19Rik Dscaml1 4930503L19Rik W91776 Adra1a Ptgs2 Padi3 Il6 Prr11 Tbck Trav13-5 Cacna1f
C87882 Il31 Cyp2c39 Tfap2b Magea7-ps C77545 4933401D09Rik Hoxd1 Saxo4 Hoxb13 Srf Nkx6-3 Pla2g2a Hpse Rrad Tnrc6c Prl7a1 1700022A21Rik 6030498E09Rik Spink4 Tmem174 AI661384 Igtp 4930402K13Rik Lce3a
Npas4 Gem Gm7334 Slc5a11 1700012B09Rik GM17776 Zbtb2 Tpsb2 Mndal LOC100125594 Il1a 4930403O18Rik 3100003L13Rik Eva1a Dcdc2c Krtap9-22 Ugt3a2 Erich2 Plau Six4 Cpa3 4933403L11Rik Lonrf3 Alpk2 Cpa6

Study: GSE22087
